CRCGN015_MCF10A.TP53.M_24H:A12
Homo sapiens, Harmonizome dataset Carcinogenome Chemical Perturbation Carcinogenicity Signatures

(e)-3h-indol-3-ylidenemethanol 11.32 um perturbation at 24 h in MCF10A.TP53.M (Carcinogenome)

Set type: small molecule perturbation
Association: gene-small molecule perturbation associations by differential expression of gene following small molecule perturbation
Measurement: gene expression by L1000 assay

Increased expression (32):
SUV39H1, PPARG, CNRIP1, DYRK3, SLC25A14, GATA3, GADD45A, PDLIM1, MCUR1, RFX5, ZBTB35, PIERCE1, SKA1, SHQ1, RAB1B, RPGR, LZTFL1, QARS1, SYNJ2BP, DENND2D, PTGES, IGFALS, UQCC1, SPC25, TFPT,
SDHB, WIF1, COPS7A, TPGS1, DNAAF11, TBC1D10C, APOO

Decreased expression (57):
DHRS7, SLC35F2, PCNA, CDC20, LRPAP1, HMG20B, GRN, SLC12A6, TRIB3, AHSP, MORC2, BSG, TRAF1, IL5, CYP39A1, HBD, CCDC68, TMEM230, ELOVL1, ZNF665, MAVS, GDF7, VRK2, PANK2, DAZL,
CDIP1, STAM, NR4A2, UROD, SZT2, VEZT, GPR65, PCDHGA10, ATP8B4, SNRPB2, SLC17A5, ZNF141, ERV3-1-ZNF117, CRNKL1, CD86, INF2, SCRN1, ZNF701, F2RL2, SENP7, RABGGTA, SLC30A4, CTBS, CORO1A, CEACAM8,
FICD, TREM1, SMCO4, NABP1, ADA2, PCDHGA3, OVOL2
